# AB-11-QV43_1uM

Organism: Homo sapiens
Source: Harmonizome dataset NIBR DRUG-seq U2OS MoA Box Gene Expression Profiles
Set type: drug perturbation
Association: gene-drug perturbation associations by differential expression of gene following drug perturbation
Measurement: gene expression by RNA-seq

Dose=1uM, N-[4-(2-aminopropan-2-yl)phenyl]-8-ethoxy-7-methoxy-2-oxochromene-3-carboxamide, S1PR1 agonist targeting S1PR1 (Novartis, 46184240)

Increased expression (19):
FKBP1A, RPL37, CIB1, CDC20, VAPA, COLEC11, PRDX2, COQ9, MRPL36, RPL30, MYL6, SF3B6, LGALS1, SERP1, VIM, NDUFA11, PSMB2, TIMM8B, RPL31

Decreased expression (12):
RABGAP1 FAM229B ACACA PRCC BANP QRSL1 SETD2 ZWINT TAF11 NPHP4 IFT52 ZNF395

Link: https://pubchem.ncbi.nlm.nih.gov/compound/46184240
